CPC004 PC3 6H-menadione-10.0
Homo sapiens, Enrichr library LINCS L1000 Chem Pert

Set type: genes differentially expressed after treatment with a drug or compound
Resource: https://clue.io/

Up-regulated or higher (9):
ABCA1, AFF1, AMDHD2, ATP6V0A2, FN1, FOSL1, HSPH1, IGHM, PTK2B

Down-regulated or lower (36):
- GAPDH (glyceraldehyde-3-phosphate dehydrogenase)
- CCL5 (C-C motif chemokine ligand 5)
- AKR1C1 (aldo-keto reductase family 1 member C1)
- ADH5 (alcohol dehydrogenase 5 (class III), chi polypeptide)
- ALDOA (aldolase, fructose-bisphosphate A)
- LDAH (lipid droplet associated hydrolase)
- PRY (PTPN13 like Y-linked)
- CNOT3 (CCR4-NOT transcription complex subunit 3)
- BZW1 (basic leucine zipper and W2 domains 1)
- USP7 (ubiquitin specific peptidase 7)
- CDK10 (cyclin dependent kinase 10)
- ZMIZ1 (zinc finger MIZ-type containing 1)
- ASS1 (argininosuccinate synthase 1)
- CLPP (caseinolytic mitochondrial matrix peptidase proteolytic subunit)
- AURKA (aurora kinase A)
- PRPF18 (pre-mRNA processing factor 18)
- MVB12B (multivesicular body subunit 12B)
- GSTZ1 (glutathione S-transferase zeta 1)
- B3GALT2 (beta-1,3-galactosyltransferase 2)
- COL11A1 (collagen type XI alpha 1 chain)
- KHDRBS3 (KH RNA binding domain containing, signal transduction associated 3)
- ADCK2 (aarF domain containing kinase 2)
- KAT7 (lysine acetyltransferase 7)
- ECEL1 (endothelin converting enzyme like 1)
- GRN (granulin precursor)
- ALDH9A1 (aldehyde dehydrogenase 9 family member A1)
- CNOT8 (CCR4-NOT transcription complex subunit 8)
- LEPR (leptin receptor)
- ENPP4 (ectonucleotide pyrophosphatase/phosphodiesterase 4)
- IGFALS (insulin like growth factor binding protein acid labile subunit)
- KIF22 (kinesin family member 22)
- ALG12 (ALG12 alpha-1,6-mannosyltransferase)
- EHMT1 (euchromatic histone lysine methyltransferase 1)
- CLEC1B (C-type lectin domain family 1 member B)
- IFI44L (interferon induced protein 44 like)
- ASPH (aspartate beta-hydroxylase)
